Gene set: CPC002 HCC515 24H-camptothecin-10.0
Species: Homo sapiens
Database: Enrichr library LINCS L1000 Chem Pert
Set type: genes differentially expressed after treatment with a drug or compound
Resource: https://clue.io/

Up-regulated or higher (144):
RTN3, PLPBP, THRA, TCP10L3, TNK2, CCND3, ARIH1, CNPPD1, ATG9A, APMAP, L1CAM, NPR1, XPNPEP2, LOX, NRF1, AFF1, BCL2L13, CCKAR, RNF39, RNF34, NHLRC2, CNOT1, INVS, ESR1, LOC145678,
CREB3L1, DSTNP2, BMP3, C6orf62, FRS2, DNAI2, ADCY2, ERBB3, NPFFR1, CCDC30, ITGAE, C11orf71, ANP32A, COCH, HTR5A, NOX4, NPR2, CARD8, ALOX5AP, CDKN2A, ZNF287, CREB1, KDM4A, PITPNM1, EI24,
UBE2C, DDX31, CAPZA2, LILRA5, KIF18B, TAX1BP1, P2RY14, ARMC6, NPY, ABCA6, FGA, DICER1, CACNA1D, KATNB1, MTA2, MAB21L1, AP2S1, NUPR1, MAPRE3, PGGT1B, KIDINS220, NPAS2, GHR, HEXB, ARSD,
CALU, SYTL2, ATP2B3, LMO4, CLASP2, MPC2, ABCA5, AAGAB, HAB1, UBQLN2, PTPRJ, CRBN, LPIN1, HSPH1, KIF2A, SND1-IT1, ATP13A1, TCOF1, TCF12, SYNE2, EIF3B, ATXN1, ALDH1L1, WWOX, PHGDH,
CASP1, LOXL1, DYRK2, NPM1, IDUA, DDRGK1, PYY, HLF, TRAM2, DDX28, ELP4, PRPF18, ENTPD4, ZP2, MTERF4, CLEC10A, LILRA2, EDEM3, RBCK1, NOP14-AS1, HEBP1, HLTF, CCHCR1, TAPBPL, SHB,
PRKG1, BMP15, TAF1D, HUS1, NR4A1, DXO, P2RY2, HUNK, PID1, CLDND1, ARID4B, GPC4, KLK8, IFT122, TRIM13, LSM14A, ATP2B2, FERMT2, PPP4C

Down-regulated or lower (159):
ACKR1 ACSL5 ACTL8 ADAM28 ADAMTS2 ADAMTS7 ADCY2 ADH5 ADM ADRB2 AGPAT1 AKR1C1 AKT2 AKTIP ALDH4A1 ALDH6A1 ALOX5 ALPP AMT AMZ2 ANXA2P2 APEX1 APPBP2 ARFIP2 ARHGAP35
ARID5A ARPP19 ARRB2 ASIC2 ATP5MJ ATP6V1D ATRAID AURKA BACE2 BLCAP BMAL1 C1QB CALB2 CAPN1 CAPNS1 CAPRIN1 CARMIL1 CASKIN2 CASP10 CASP2 CCDC121 CCR10 CD36 CD47 CD6
CD84 CDC14A CENPE CENPS CEP85 CISD1 CKLF CLOCK CNR1 COBLL1 COG7 COL10A1 COL4A3 COL5A1 COMT COQ8A CREM CRLF2 CROCC CRY2 CSGALNACT2 CSNK1G1 CTRB2 CUL4A CUL4B
CYB5B CYB5R4 CYP2D6 DAXX DCHS1 DCK DCPS DDX3X DENR DIDO1 DKK3 DNASE2 EDN1 EGR1 EHD3 EPB41L2 ESRP2 ETV5 EVA1B EVX1 FABP6 FAM50A FERMT2 FGFR2 FLT1
FOXD2 GALE GAR1 GDPD5 GFI1B GHITM GPAA1 GPRASP3 GRIN1 GRM1 GUCY2C H3C8 HCG4 HESX1 IL4R ILK KAT6A KIF2C LAGE3 LINC01558 LSR MAPKAPK5 MIF NELFB NOP14-AS1
PCM1 PDHX PKLR PPAT PRR5 PUF60 PXN QTMAN RBM48 REEP4 RETREG2 RRN3 SATB1 SGF29 SLC37A4 SLITRK2 SMNDC1 SOX11 SPTAN1 STAT5B STXBP2 SYNGR3 TBP TFDP1 THAP11
TRAM2 TSLIG2 TSPAN3 TSPAN4 UBE3B UTP25 YJU2 YKT6 ZC2HC1C
